Organism: Homo sapiens
Source: Enrichr library LINCS L1000 Chem Pert Consensus Sigs
Set type: genes differentially expressed after treatment with a drug or compound
Resource: https://maayanlab.cloud/sigcom-lincs/#/Download

Up-regulated or higher (245):
A2M, ABCB1, ACTG2, ADA2, ADAMDEC1, ADAT1, ADGRA3, ADGRL3, AGAP1, AGT, AK1, AKR1C3, ALDH1L1, ALOX5AP, ALPK3, ANGPT2, ANO1, ANXA6, AQP4, ARHGDIB, ASCL1, ATP1A2, BAALC, BAG3, BCAT1,
BCHE, BCLAF1, BEX3, CACNA2D2, CADM1, CALB1, CCT2, CCT3, CD302, CD93, CDC20, CDKN2A, CEP170, CHCHD7, CHL1, CKB, CLU, CNIH3, CNR1, CORO1A, CREB1, CREBBP, CSRP1, CTNNA2, CTNND2,
CYC1, CYP2J2, DDX21, DES, DIRAS3, DKK3, DLC1, DMD, DPYSL3, EFR3A, EPHA3, EPHA4, EPHB2, EPS8, ERAP2, ETNPPL, FABP5, FABP7, FAM107A, FBXL12, FCGBP, FGFR3, FGFR4, FNBP1, FOXF1,
FOXG1, FXYD6, GALNT2, GAS2, GATM, GFAP, GGH, GIMAP6, GNA13, GNAQ, GOLIM4, GPM6A, GPRC5B, HEY1, HMGCS2, HNRNPA2B1, HNRNPM, HOPX, HTRA1, ID3, IGFBP5, IL13RA2, IL1RAP, IL4R, INSM1,
INTS3, IRAK1, ISOC1, ITM2A, ITPKB, KCNJ15, KCNJ16, KCNN3, KHDRBS3, KIF20A, KRAS, LGALS3BP, LPL, LRIG1, LRRC17, LYPD1, LYPLA1, MACF1, MAGEA12, MAGEA3, MAGEA6, MAGED1, MAOB, MAP4K4, MARCKS,
MAST4, MATN2, MCF2L, MCM5, MECOM, MFHAS1, MICAL2, MLC1, MPPED2, MRPL15, MSLN, MT3, MYH11, MYL9, NACC2, NAP1L2, NAP1L3, NCK1, NCOR2, NES, NID1, NKX2-2, NPAS3, NRCAM, NRIP3,
ODAM, OXA1L, PAN2, PBK, PCSK1, PDGFC, PDLIM3, PDZK1, PEG10, PFN2, PIPOX, PITPNC1, PKIA, PLCB1, PLEKHB1, PLK1, PLN, PLOD2, PLP1, PLXNA2, PMEPA1, PMP2, PNMA2, PODXL, PPP1R14B,
PRKCA, PTPRN2, PTPRZ1, PUF60, QKI, RBPMS, RELB, RFTN1, RGS1, RGS16, RHOBTB3, RIDA, RNF128, RPS4Y1, RRS1, S100B, SAMSN1, SCG2, SCG5, SCGN, SCN3A, SCRG1, SELENOW, SERPINA1, SERPINE2,
SET, SLC14A1, SLC22A4, SLC26A2, SLC4A4, SLC6A1, SMTN, SMYD2, SNX7, SOBP, SORL1, SPARC, SPARCL1, SPINK1, SPOCK2, SPON1, SUV39H1, SYT11, TAPBPL, TATDN2, TCIM, TESC, TFF3, THAP11, THBS1,
TIMP4, TKTL1, TLR4, TMEM176A, TNS3, TOR1A, TOX, TPST1, TRHDE, TRIM9, TSPAN12, TSPAN5, TSPAN8, TUBB4B, UQCRC2, USP7, WWTR1, ZC2HC1A, ZIC1, ZMIZ1

Down-regulated or lower (245):
THBS2, SLC1A1, FOSB, DHRS3, KLK8, SUPV3L1, RFC5, TM7SF2, EGFL6, GABRP, CAST, RTN3, GPNMB, TNF, ATP6V1D, GSTP1, TM4SF20, HYAL1, GAS1, CLEC2B, ANXA3, TPM4, PRR15L, DUSP5, KRT6A,
CLDN4, SERPINB1, CXCL2, CLTB, NUSAP1, VAMP8, KLK6, MFSD1, HBD, VTCN1, MMP3, STT3A, KRT19, PTGER3, KRT7, LCN2, RND3, POU2AF1, RAB11FIP1, ALDH1A3, SPINT2, FGG, CCNB1IP1, ADIRF, LUM,
OSBPL3, FADS1, FXYD5, ECM1, SEMA3C, CTSK, CD40, PLAU, PLIN2, IFITM1, GABBR1, PI3, DNAJC6, ELANE, PRPH, SCGB1D2, PCK2, ALDH1A2, HBB, CASP10, STIMATE, WASHC4, PERP, ANXA2, STX3,
EPB41L4B, PIEZO1, GOLGA8H, GULP1, KRT16, PLAAT3, SERPINB9, LXN, HMOX1, S100P, EMP1, RAB38, TMEM45A, G0S2, KRT5, CDKN1A, CFD, DIPK1A, TNFSF10, WSB1, CST6, CLC, RBM6, KLHL24, GDF15,
KLK7, GPRC5A, DSG3, TRAPPC3, TRIB3, ALOX5, COL11A1, STXBP2, DCN, GPATCH8, CTNND1, SCGB2A2, AZGP1, BLNK, MSMO1, USP25, MUC1, RETREG1, CXCL8, S100A14, OLFM4, TRIM2, RIPK4, CSTA, KRT17,
BTG3, NID2, RARRES1, TPD52, LITAF, VAMP1, GCNT3, ZNF117, DHCR24, IFRD1, S100A8, STOM, FOXC1, PDZK1IP1, SELENOP, S100A7, STEAP1, ELOVL5, TFAP2C, SVIL, IL1RN, CD55, LGALS3, KRT15, MFAP5,
MOCOS, CCL4, MICB, SPINT1, ESYT1, TUBB6, QPCT, MYO1B, AIM2, ACSL1, PPL, PLEK, RNASE2, AHNAK, BANK1, CFB, KRT81, CLDN7, ASS1, INSR, MMP7, RECK, PTP4A1, CXCL1, GPX3,
SPRR1B, CRABP2, ANXA1, EIF5A, AKR1B1, CYP1B1, KDM6A, EFHD1, CDKN1C, SCUBE2, CEPT1, DDIT4, EFNA5, PLCXD1, NTS, TMSB15A, GABRE, DUOX2, SLPI, GCHFR, LYPD3, MLPH, ADGRG6, TACSTD2, MS4A3,
CITED2, EZR, TBC1D9, SAV1, CEACAM6, BLVRB, KLK5, ASNS, NUPR1, SERPINB7, SGK1, KLF6, TCL1A, S100A9, ITPR3, CXADR, PTGIS, HK2, P4HA1, AMOTL2, FA2H, TMC5, RBP4, DSP, STAT4,
SVEP1, TCTA, COL10A1, CCNL1, NAMPT, GLS, BSG, ENPP4, PRG2, DEFB1, GADD45B, ZNF451, OAT, CXCL12, MS4A1, SLC6A14, CD38, SCPEP1, TPD52L1, SERPINB5

Gene set: Alfuzosin
